CPC016 MCF7 24H-n-benzylnaltrindole hydrochloride-10.0
Homo sapiens, Enrichr library LINCS L1000 Chem Pert

Set type: genes differentially expressed after treatment with a drug or compound
Resource: https://clue.io/

Up-regulated or higher (58):
- CBFA2T2 (CBFA2/RUNX1 partner transcriptional co-repressor 2)
- CD40 (CD40 molecule)
- BATF (basic leucine zipper ATF-like transcription factor)
- HLA-DRA (major histocompatibility complex, class II, DR alpha)
- CYP2J2 (cytochrome P450 family 2 subfamily J member 2)
- GHR (growth hormone receptor)
- CDC14B (cell division cycle 14B)
- CACYBP (calcyclin binding protein)
- RPAP1 (RNA polymerase II associated protein 1)
- NOTCH1 (notch receptor 1)
- CEP72 (centrosomal protein 72)
- GMNN (geminin DNA replication inhibitor)
- STK10 (serine/threonine kinase 10)
- GATA1 (GATA binding protein 1)
- STX1A (syntaxin 1A)
- ALDOB (aldolase, fructose-bisphosphate B)
- CRISP1 (cysteine rich secretory protein 1)
- DPT (dermatopontin)
- DLGAP4 (DLG associated protein 4)
- CDC20 (cell division cycle 20)
- ADH5 (alcohol dehydrogenase 5 (class III), chi polypeptide)
- NAXD (NAD(P)HX dehydratase)
- TJAP1 (tight junction associated protein 1)
- CBLL1 (Cbl proto-oncogene like 1)
- DLGAP1 (DLG associated protein 1)
- MIA2 (MIA SH3 domain ER export factor 2)
- ARHGAP28 (Rho GTPase activating protein 28)
- ENPP1 (ectonucleotide pyrophosphatase/phosphodiesterase 1)
- CLPX (caseinolytic mitochondrial matrix peptidase chaperone subunit X)
- ELP4 (elongator acetyltransferase complex subunit 4)
- CACNG5 (calcium voltage-gated channel auxiliary subunit gamma 5)
- EP400 (E1A binding protein p400)
- PTK2B (protein tyrosine kinase 2 beta)
- CA12 (carbonic anhydrase 12)
- BHLHE40 (basic helix-loop-helix family member e40)
- ADCY2 (adenylate cyclase 2)
- CHRNG (cholinergic receptor nicotinic gamma subunit)
- TRIM13 (tripartite motif containing 13)
- ASRGL1 (asparaginase and isoaspartyl peptidase 1)
- SLC27A3 (solute carrier family 27 member 3)
- CD3E (CD3 epsilon subunit of T-cell receptor complex)
- NVL (nuclear VCP like)
- CLASP2 (cytoplasmic linker associated protein 2)
- BIRC5 (baculoviral IAP repeat containing 5)
- BTF3P11 (basic transcription factor 3 pseudogene 11)
- SNCA (synuclein alpha)
- CACNA1D (calcium voltage-gated channel subunit alpha1 D)
- CEP104 (centrosomal protein 104)
- CDHR1 (cadherin related family member 1)
- SORBS3 (sorbin and SH3 domain containing 3)
- CHRDL1 (chordin like 1)
- CORO1A (coronin 1A)
- FRS2 (fibroblast growth factor receptor substrate 2)
- ITPR1 (inositol 1,4,5-trisphosphate receptor type 1)
- ADA (adenosine deaminase)
- PROS1 (protein S)
- DR1 (down-regulator of transcription 1)
- DSG2 (desmoglein 2)

Down-regulated or lower (16):
- CYP51A1 (cytochrome P450 family 51 subfamily A member 1)
- FLT1 (fms related receptor tyrosine kinase 1)
- WASHC3 (WASH complex subunit 3)
- ACTB (actin beta)
- AMD1 (adenosylmethionine decarboxylase 1)
- DDX28 (DEAD-box helicase 28)
- EFCAB14 (EF-hand calcium binding domain 14)
- ATP8B4 (ATPase phospholipid transporting 8B4 (putative))
- RETREG2 (reticulophagy regulator family member 2)
- C6orf62 (chromosome 6 open reading frame 62)
- FKBP4 (FKBP prolyl isomerase 4)
- NEU2 (neuraminidase 2)
- FERMT2 (FERM domain containing kindlin 2)
- RRP12 (ribosomal RNA processing 12 homolog)
- CXCL2 (C-X-C motif chemokine ligand 2)
- RPN1 (ribophorin I)
